Butyrylcholine-Cl
Homo sapiens, Enrichr library LINCS L1000 Chem Pert Consensus Sigs

Set type: genes differentially expressed after treatment with a drug or compound
Resource: https://maayanlab.cloud/sigcom-lincs/#/Download

Up-regulated or higher (242):
ALDOB, ZIC1, LAMP3, SPON2, WDR7, SNAP29, LDB2, LMO2, C4BPB, HK2, RASIP1, CTSH, DDX10, AKR1B10, REXO2, NEDD9, VNN1, LPL, TMEM106C, CEP57, NID1, FABP7, UTP14A, TFRC, KLK5,
SLCO4A1, FAM13A, ZNF106, FLG, PSIP1, TMEM176B, HMGCS1, TGFA, OLFML3, RADX, S100A14, ISG15, MAOA, IL13RA2, CAMK2N1, BCL7B, MAP3K4, IL7R, BBX, IL20RA, ITGB1BP1, CH25H, TIMM9, SOX9, HERC5,
TFF1, TYRP1, HOMER1, PODXL, KDM3A, NFASC, LIPG, REG1A, LAGE3, GPM6A, RAB11FIP1, IFI35, ZSCAN31, SAMSN1, WIF1, KLK10, E2F2, IGFBP4, RGS13, MME, SLC7A8, SPINK4, BCHE, TCEAL9, GSTM3,
ARG1, TSPAN8, VWF, MX1, GEM, TUBA4A, PLA1A, PLAC8, SKP2, OASL, RHOBTB3, TFF3, PNMA8A, MATN2, CD93, SERPINA3, FOXF2, TDO2, C4BPA, ADGRF5, GLI2, SLC1A1, SAMD9, DMBT1, OLFM4,
C7, SLCO1B3, ADM, PTX3, PSMB8, NAT1, RUVBL1, AQP3, FPR1, FBP1, PTGDS, HBEGF, GREB1, RAB25, ZEB1, PEG3, MARCKSL1, KLK11, PTCH1, CFI, EXPH5, CLIC3, AK4, PLEKHM1, FGFR4,
MLPH, S100P, CCP110, ENC1, LEPROT, IL18, PRUNE1, CHRNA9, MLF1, SLC3A1, LAMP5, AOC1, BEX1, HERC6, SCG2, CYB5A, DLK1, MOK, RCAN2, PLBD1, CD36, RIOK3, SCG5, EGR3, ICAM2,
CHRDL1, KANK2, LGALS4, SULT1C2, CHP1, SYNM, HNRNPH2, DDX60, DKK4, FOLR1, NPDC1, REEP1, PLCB1, CDKN2C, SCML1, CRYAB, MGLL, MX2, HEPH, CHN2, PDCD4, IFI6, INAVA, PLEK, IMPDH2,
TACSTD2, SUB1, TNFSF10, TSPAN12, GPNMB, DLC1, PDGFRA, ID4, FCER1G, CST1, LIMCH1, PRSS21, HSD17B2, CRISPLD2, MRPS16, MGP, IFITM1, BEX3, TFF2, SERPINB2, IRS1, IFI44L, RBP1, JMJD6, IFIT1,
HDAC1, HSPA2, TCN1, PEX11A, SPARCL1, P3H2, HOMER2, ZNF185, HEY1, AICDA, PLIN2, TM4SF4, AMIGO2, PTK6, IFIT3, S100A12, SFRP1, MAOB, KCNJ15, XBP1, SLC39A8, WNT5A, LGALS3BP, CA12, ZDHHC4,
AGR2, MTRR, TNNC1, SLC19A2, IL1RN, IFT57, SCUBE2, PLK2, BST2, TPD52L1, IFI44, SLC4A4, FTH1, C2CD2, TDRD12, TNIP1, CPM

Down-regulated or lower (246):
LITAF, EML4, CPA3, CD46, ATP8B4, EREG, ATP10A, JPT2, GPI, KRT6A, GPX1, LSM7, CAV2, ITIH5, HMGB3, SLC20A1, CLDN8, CEBPG, HBD, GZMH, RHOA, SPSB3, DNMT3B, UCHL1, CKS1B,
PTPRD, STRN3, CXCL9, NDFIP1, PVALB, ADD3, CAPNS1, PFKP, SPOCK1, GZMB, CAB39, GLG1, ABCF2, LRRN3, COL4A5, MAPK6, ADGRA3, EFR3A, NOVA1, SH3TC1, IL27RA, ZNF43, NR4A2, TPSB2, PLAU,
TBC1D4, KLF2, SQOR, PHLDA2, USP7, ACSL3, SNAP25, ADGRG2, ADCY1, SLC15A2, PRRX1, LGALS3, HMBOX1, ATP6V1D, CYFIP1, SIX1, CYP1A1, PMEPA1, WFDC2, ARHGAP22, SLC23A2, NPY, ANXA5, GRB7, POSTN,
ESYT1, NGRN, CHGB, CAPN1, IL2RG, ATP2B4, SDC4, TGFBI, SMAD1, WIPF1, MDFIC, SUN1, CCDC86, ASPN, TPSAB1, IARS2, CD84, WIPF2, KCTD9, TIMP3, CD74, CD52, ZNF529, DDX17, LGALS1,
RNF125, TNFSF4, ADAM28, PDGFRL, EMP3, FBN1, TLE5, GNA11, LXN, SLC35F2, SELE, COG7, HLA-DQB1, TUBB2A, CAPN2, SAMD4A, FGA, RCAN1, AUH, ST6GAL1, GPX4, FCMR, CLU, AHNAK, PTH2R,
CCL20, PMP22, PTGES3, BCL2, GOT2, TGFBR2, HLA-DPB1, TNC, ACTR2, CEP170, SH3BP4, EGFL6, SEMA3A, MICAL2, CD9, ST3GAL6, PCNA, OAT, SLC26A2, CTBP1, GOLT1B, HOMER3, TAGLN, NID2, IKZF1,
COL5A1, PAN2, G3BP1, EMX2, TLE1, PDAP1, HMG20B, FGB, ATP5F1B, EPHB2, AKR1C2, PLVAP, DYNLL1, CLDND1, SIRPA, KIF2C, MXRA5, RPL10, GLS, ATP8B1, VCAM1, CFB, FIS1, SH3BGRL3, ATP5F1C,
ALDH7A1, NTS, SHC1, EML3, CPPED1, ANKRD10, MAP1LC3B, SIRT3, ABHD17A, PTP4A1, FXYD5, LOXL2, CCL5, TNFRSF10B, SLC39A14, TNFAIP3, CD99, DNASE2, MED24, CYCS, SPTLC2, BSG, PLSCR3, AKR1C1, EEF2,
PRMT1, PAK1, MERTK, TCF4, CKS2, SOX11, PAF1, PBX3, PLAGL1, NDUFS7, CYP1B1, DCLRE1C, HLA-DPA1, IRF4, SV2B, ANG, FGG, PITRM1, COMP, NTRK2, ARL4C, CD8A, GZMA, ZNF652, RND1,
IKBKE, CTNNA1, ARG2, HLA-DRB1, CXCL11, HBS1L, PKD2, GATA2, CRTAM, DNMT3A, UGT2B28, ZMYND8, QDPR, CAPG, ASPH, SPTBN1, CXCL13, COL11A1, CD200, COL10A1, CDK2AP1
